Organism: Homo sapiens
Source: Harmonizome dataset LINCS L1000 CMAP Chemical Perturbation Consensus Signatures
Set type: small molecule perturbation
Association: gene-small molecule associations by differential expression of gene following small molecule perturbation
Measurement: gene expression by L1000 assay

Increased expression (257):
MEST, TES, F2, ABCG5, PVR, MUC6, VTN, PAK2, TNNT1, EPHB3, PARL, GAS2, SERPIND1, SCARB1, TGM1, ATPAF2, SLC38A4, CFHR4, HPR, MAGEL2, CCDC134, B4GAT1, CFHR2, CFHR5, CDK5R1,
APOA1, ACTL6A, TFAP2A, REEP1, TBCCD1, UGT2B4, ADH1A, SPRR2B, EIF2B5, DHODH, C8G, KPTN, ANGPTL8, ZNF146, F9, C8B, ETFB, LAPTM4A, PRR15L, CBLC, AGXT, ZGPAT, CRCT1, FRS3, F12,
MED20, ASH2L, FUT1, PIGB, ARHGAP45, ABCA6, OTC, AIP, C8A, APCS, SERPINC1, C4BPB, CPB2, VCPKMT, SULT2A1, FBXL5, PEG3, MTSS1, TBCB, SERPINB2, CERS6, ITIH1, ANG, MID1IP1, CHRD,
MPDZ, NVL, TIA1, RGS3, F11, NUDT15, ATRNL1, PON1, VPS52, TMPRSS4, APOC3, HPX, PID1, DUSP21, C6, FAM149B1, PODXL2, SLFN12, CYP2C18, TRA2B, AMBP, SEPTIN7, IFITM3, IFNAR1, SARS2,
PAFAH1B1, NKX3-1, CTSF, C9, PRAF2, TLX3, PMCH, EIF4A2, MTERF3, DNAJC24, PSMD5, CCDC68, DOK2, PRL, COLGALT1, AKR1C4, HAO1, ARG1, CYP4F11, CDH18, KLK13, ATP8A2, CAPZA1, MTRR, BAAT,
RHCG, CALML3, NR1I3, PCDHB6, ASGR2, RRP15, CETN3, DDAH2, CYP3A7, ASCC3, TDO2, NR1H2, CNTRL, PPP2R1A, PAX9, ARFRP1, HNMT, CYP2D7, ZSCAN12, CHKB, RBFOX1, IFNGR2, COG4, FETUB, TINF2,
AQP9, PITX1, MDFI, ADH1C, CPN2, SMCO4, AADAC, VNN2, SUSD4, SERPINF2, AARSD1, DDX39A, RNF7, SIRT2, TMUB2, TCEAL2, COLEC11, MAT1A, CDO1, FARS2, YJU2B, LRRC31, MIA3, PTH2R, DHX34,
SMYD3, F13B, ZBTB48, TRMT13, MAN1A2, DCPS, VSNL1, ITIH3, SAYSD1, MECR, AKIP1, HUS1, MAGEA8, UPB1, MLXIPL, BCKDHA, PPP1R37, VAMP4, WDR3, ZNF614, CYTH2, IL1A, IL36A, ZFP69B, SERPINA10,
CRP, CCL16, ACP3, RMND5B, FAM32A, SBNO2, OPA3, PLG, USF2, SENP3, EFNA5, CIRBP, CDK14, MRPS27, IL1RN, RPS9, POGLUT2, B4GALT7, COX7A1, C1orf216, MBL2, DAGLA, HMGN4, BABAM1, IL36RN,
SNHG14, UMPS, NUP88, KRT14, GFOD1, TMEM268, TLR6, GABRA3, SYMPK, TRMT1, RGN, PCDHB11, F5, MYNN, GADD45G, F10, TOP6BL, OBI1, ZFP36, C12orf43, SDHAF1, ZCCHC10, ABCB4, TAPT1, DNAJC17,
TUBA3D, ATXN10, APOBEC3A, DLK2, ATP11B, BMERB1, PPP6R2

Decreased expression (200):
MTM1, SMG7, THOC2, IL2RG, TESK2, REPS1, ENTREP1, UQCRH, MFHAS1, GLB1L2, MBD1, DNAI4, PARM1, HDC, RSAD2, DHRS2, TCTN3, SLC2A1, SULT1A2, PIP5K1B, EOLA1, AGO2, ALPG, LETM1, SLC22A6,
STAU1, FOXJ1, AIFM1, GAB1, FGF1, JCAD, CA8, ZER1, SOD1, TXN, PRDX1, CTSS, PRLR, LRP8, DGCR5, SCAF4, IFIH1, SQOR, FZD4, LARGE1, ACAD8, IGBP1, TCIM, EOLA2, TAL1,
AP3B2, SLC16A10, RPL23AP32, EFNB2, USP9X, MERTK, SLC2A5, MCM3AP, MAN2A2, SLC35A2, RGSL1, MT4, CPA3, LGALS3, AFF1, RBBP6, SLC27A6, GARRE1, UMOD, MVB12B, PHF20L1, TXLNG, CLDN10, PDXDC1, TPSAB1,
SOS1, CCDC30, PRKX, PLCH1, UCP2, PPP4R4, SMURF2, PTER, NIBAN1, SLC13A3, SNTB2, BCR, GCLM, TRHR, ANKHD1, CD47, USP12P1, SLC27A2, CEP350, CSF2RB, SULT1A1, ATP8B4, CTPS2, TEKT2, ACSBG1,
SPTA1, CDH3, FA2H, KLHL21, PRPF3, USP34, GATA2, TP53TG1, RASGRP1, KCNJ14, GNA13, GLA, RHAG, RBBP7, COBL, PSMD12, ZNF510, SLC25A37, LRP5L, ZC3HAV1, TMCC2, ABHD18, PEX1, ABCG2, GSPT1,
ACP6, ASMTL, PELI2, POLR2B, NR3C2, NPAS3, SPACA9, DYNLL1, PDHA1, TRIP12, NKX2-1, TST, VWA5A, AREL1, SEMA3G, DEPDC1B, TBC1D9B, CES3, H2AJ, FGD6, GOLGA6A, WDR48, BBX, ATG16L1, ZDHHC14,
SIGLEC8, PRDX6, LMO2, ARHGAP17, PPM1D, SYNCRIP, ARHGEF7, IFNA17, PIK3R1, JAKMIP2, ANKRD17, RASA4, UBAP2, ATXN7, ENDOD1, TEK, IDE, HHLA2, ANKRD10, ZCCHC2, TENT5A, CCNT1, CBR3, KCNMB4, ALOX5,
NUP210, GRIA4, BRD7P3, HMGB3, AKR1C3, POLA1, PIGG, UCHL1, AQR, EZR, TCP10L, ICAM4, DNAAF11, MAPK1, NCF2, C8orf44, LTA4H, RAB9A, VAV3, KPNA5, CYP24A1, UTP3, RPS6KA3, LDOC1, PDE4A

Gene set: BRD-K84199148
